Organism: Homo sapiens
Source: Harmonizome dataset Tahoe Therapeutics Tahoe 100M Perturbation Atlas
Set type: drug perturbation
Association: gene-drug perturbation associations by differential expression of gene following drug perturbation
Measurement: gene expression by RNA-seq

Increased expression (100):
CYP3A5, DSCAM, INTS6, CPEB4, B4GALT5, NRIP1, MAN1A1, PTBP3, SMAD3, TXNIP, PHF3, NFAT5, EXT1, LRCH1, IFNGR1, N4BP2L2, GBE1, SPRED1, MINDY2, PTEN, MON2, RNF43, COG6, ANKRD17, PRELID2,
AKAP9, WDR26, EFNB2, APLP2, DNAJC3, PLSCR2, PDZD8, RASSF6, CHD1, CUL3, ZMYM2, FNIP1, DHRS3, SOD2, COPA, PHC3, NCOA3, TC2N, ENOX1, RHOBTB3, RFFL, ADAM10, ASPH, ZNF451, ARHGAP32,
KYNU, SPRED2, NCKAP5, PGK1, MEIS2, TUT7, EREG, EPB41, XDH, CTNNA1, MTUS1, YAP1, KDM6A, CALU, CTNND1, NIBAN2, STAG2, YTHDC1, HS2ST1, GOLGA4, KLF5, MBOAT2, CD46, TM9SF3, VPS13C,
SUCO, TBPL1, RPRD2, SEC24D, FRK, USP12, LIMA1, TSC22D1, CNOT2, LSM14A, CEMIP2, SCFD1, ITCH, TMEM263, ZSWIM6, SRRM2, GFPT1, RB1CC1, TNRC6C, SEL1L, DNMBP, PADI1, SLC30A7, PPIG, ZFP36L1

Decreased expression (100):
EPSTI1, GMDS, LYZ, RNF213, STAT1, ITGA6, MX2, ARHGAP26, RIGI, EZR, GCLC, PLA2G2A, MX1, RABGAP1L, TSHZ2, XAF1, PRKCA, PARP14, PTMA, LOC102724023, SPATA13, NPSR1, SYNE2, LCN2, IFIT3,
CHST11, C6orf132, EPHB2, TPT1, MSI2, JUN, MAML2, SP100, B2M, RRBP1, TRIO, IFIT2, STS, HSPA5, SCD, EGR1, SQSTM1, FOS, IFI6, RSAD2, PARP4, ATP11A, PLSCR1, ABCA1, ANXA2,
SPTBN1, ABLIM1, ITPKC, SLC12A2, DDX60L, HLA-B, GAPDH, TNFSF10, SLC7A1, MYO1E, MACC1, RUNX1, TMC5, TRERF1, IGF1R, APOL6, PMP22, ARHGEF38, ACTG1, IFI27, INPP4B, YWHAZ, IRF1, OAS2, SAMD9,
TPM4, HLA-E, ATP10B, ZC3HAV1, KLF6, MECOM, TMSB10, RPL19, EIF2AK2, ACTN4, H1-0, NEDD9, SAMD9L, WDR45B, ATP1A4, SPIDR, XRN1, OASL, TFRC, IGFBP3, ERC2, IFIH1, MACF1, ETV6, APP

Gene set: Clopidogrel_COLO 205
Clopidogrel perturbation in COLO 205 cell line (Tahoe Therapeutics)
